Organism: Homo sapiens
Source: Harmonizome dataset CM4AI KOLF21J CRISPRi Gene Perturbation Atlas
Set type: gene perturbation
Association: gene-gene perturbation associations by differential expression of gene A following perturbation of gene B
Measurement: gene expression by RNA-seq

Increased expression (204):
PRSS55, SOST, FAM90A1, RHCG, NELL1, HES4, XKRX, SLCO1C1, TAF7L, PLB1, LDHD, FGF16, LEF1, NBPF8, PLGLB1, NECTIN4, AMN, MOGAT3, IP6K3, UBA7, LEP, CNR2, IFT70A, SERPINA11, NCMAP,
TMEM176A, MUC6, CIITA, USP26, NOTO, PLIN1, HLF, C8orf74, WNT8A, TMPRSS11A, PON1, RAX, GPR26, GABRA4, GPR21, OSR2, CLEC19A, RRAD, FLI1, RIMBP2, LYNX1, HORMAD1, SERPINE3, SPRR1B, SFTPB,
HES7, GRXCR2, USP50, ARHGDIB, RHOXF2, SMIM39, CFAP65, ODAD1, SELP, DEFB108B, PTH1R, AVPR1A, TYROBP, MYH6, CBLIF, H2BC3, LOC107986837, OR9H1, DRC5, EPCIP, H2BK1, TMEM238L, MINDY4B, CLEC20A, ODAPH,
CEACAM5, SLC1A7, CFAP45, MIA, NHLRC4, CATSPER1, MEOX1, NXPE4, TEX101, VIT, ZFP3, ABHD15, PABPC1L2B, TMPRSS7, TMPRSS6, TMEM40, SPATA22, UGT2B4, OR8G1, KL, SHC4, GGT5, GCNT3, SERPINA5, DRD2,
RANBP3L, COX6A2, APOC2, APOC3, FAM177B, F2RL2, CALHM2, ANKRD63, KCNS1, CERKL, DYDC1, TBC1D26, CARNS1, SLITRK1, RGCC, ZCCHC12, GIPC3, BTG4, TEX29, SYT5, CCNA1, SLC38A8, PRH2, SPHKAP, SPRN,
PDCD1LG2, SCNN1D, SLC17A8, FGR, IL9R, TBX1, SAMD7, KLK7, ACTR3C, PODNL1, SLC39A12, TMEM45B, GPR179, IFITM10, PODN, HMX3, FGF9, NWD1, AOC1, ADH7, GRM2, PXT1, WFDC11, COL22A1, CETP,
TRPM2, ZPLD1, ATOH7, PASD1, STAP1, FRMPD3, TPM3, TAF3, ALKAL1, GHRL, SOX7, WDR72, NGF, LMO1, MDGA1, CCDC196, CNTN2, GPATCH4, L3MBTL3, AOC2, RIPPLY3, ATPSCKMT, NUP153, DHRS7, KHDC1,
TRPS1, C1orf122, CYP2B6, ENTPD2, ADAM28, ELP1, TRAF3, MZB1, SLC34A2, PSMA5, RELB, FBXL12, H1-4, FMC1, SSBP1, NCOA5, ZNF880, BICD2, SLC38A6, PGS1, HTR1F, SEPTIN8, TXNDC9, CNOT6L, OS9,
NAPA, ZNF253, ABHD11, TCEAL5

Decreased expression (111):
SYPL2 CHP2 CRACDL NTF4 CTF1 RPH3A B3GNT8 PCDHGB1 NACAD CR1 KIAA2012 PTGER4 RFX8 BOLL TMIGD3 CLCF1 MYL7 CNDP1 CSNK2A3 TMEM184A WNK4 CYP2C19 FGF18 ADIRF HLA-DPA1
SFTPD CCDC68 PGA5 GDF6 MORN5 LRRC3 BEST1 LAMA4 MYH7B RIBC1 EPOP C10orf105 BEAN1 ZNF843 ZBTB42 INHA WFDC1 CYP2E1 ARTN LOC390937 SLC60A1 PCDHA6 STX12 ATP6V0E1 MYO1E
SRC ANKRD34B GAB1 FBXL18 RNF25 SPDYE21 CLDN20 RELL2 CNRIP1 HTRA1 INPP1 CFAP91 TMBIM6 ST6GALNAC3 PPP2R5B MCM3 PHPT1 ANK2 ZSCAN9 ARPP19 MLEC ACVR2B ABI3BP GNG4 GPA33
NOXRED1 MPG TENT5C DDIT3 MPPED1 MXRA8 PAM16 EOLA1 WDR31 C6orf163 CPNE1 PTGIS ABRAXAS2 ABCB9 CHID1 TULP1 CEP120 WASHC4 PPEF1 ZRSR2 EHD1 PSMA6 CSTF2T CEMIP CHPF
DMD NIPBL ZNF793 E2F8 CHCHD10 BCKDHB EFNA3 PCDHA9 CEP295 PPP1R16B ZNF707

Set: ZNHIT2
zinc finger, HIT-type containing 2.  (NCBI Entrez Gene Database, 741)
